Organism: Homo sapiens
Source: Enrichr library RNAseq Automatic GEO Signatures Human
Set type: genes differentially expressed between conditions of a GEO RNA-seq study

Up-regulated or higher (250):
MAGIX SEC14L5 FRG1GP LMBRD1 ZNF488 PTEN TRIM4 ARL15 PLEKHA2 ZNF599 ZNF223 CDRT4 PIGB GSTA4 C2 NMUR1 ATG4C RPS10-NUDT3 DASS-161H22.6 KAT2B RP11-111H13.1 RP11-2I17.1 RP1-27O5.3 RP11-163E9.2 AC129492.1
ATRNL1 OMA1 PCDHGA4 RP11-673E1.3 RASL10B GJA1 F10 PTPRD CFL2 AC006486.9 IRX5 ACTG1P10 TUSC3 DFFB GTF2IRD2B FUNDC1 PDIA3P1 RP11-229P13.2 ATP6V1G2-DDX39B PCDHGA7 GOLPH3 LRRC24 PKIA CTD-2521M24.4 TCAIM
SNX6 MGST2 STON1 RUMY3 MROH8 RWDD3 TXNDC16 DNAH10 C1QTNF3-AMACR ING4 DNM1P46 CH507-338C24.2 XKR9 MTERF2 RP11-15H20.8 ENPP5 RNF2 RP11-140L24.4 SMARCA2 WASHC3 KIAA1143 DRC9 SCAMP5 MEMO1 RP11-219A15.1
SCYL3 RP11-157G21.2 MLH3 SPRY3 PCDHGA11 BBOF1 CH17-64J14.4 TMEM64 TMEM62 NETO2 RP11-411B6.6 TMED7-TICAM2 DLX4 AC068533.7 GUCA1A FBXO8 RNASEL CDKL3 SOCS2 GFI1B CTD-2026D20.3 DCST2 MACROH2A2 ACYP2 NCOA1
ODAD2 TMOD2 FUCA1 MOSPD1 C1orf53 LEAP2 INTS12 RP11-887P2.3 RP11-20I23.3 TAFA2 GABPA TTC39C PRRG4 BORCS7 ECHDC3 TCEAL7 MIPEPP3 RP11-298I3.5 VGLL4 RP11-686D22.7 PMF1-BGLAP PLXNC1 SLC13A4 RP11-834C11.7 ZNRF2
CTD-2132N18.3 ZNF277 RPS6KA6 GSTM1 FAM156B RNF149 ITK AC018755.16 SFRP5 PLCL1 ANKHD1-EIF4EBP3 NRTN PABIR3 TM7SF3 PRRG1 HMGCL AC241377.1 ISCA1P1 SMIM11 ACSL5 C1orf56 HMG20A RP1-130H16.18 CTD-2192J16.17 C15orf40
ADCK1 ADSS1 NAALAD2 ZNF354B RP11-468E2.1 CNRIP1 FRZB RP11-889L3.1 ADGRA3 PEX11A UBE2H NEDD8-MDP1 ST20-MTHFS SCD5 YPEL5 COMMD8 GCOM1 STOX1 RP11-329A14.1 NME9 RP11-697E2.6 MYCBPAP FAM120C RAD9B MISFA
MIMS2 ZRSR2P1 H2AC18 AC011330.5 NUTM2D FOXA1 RPL9P7 ZNF20 DYNC1I1 FPGT CASP6 CATSPERE RPS23P8 SAYSD1 ZIC5 BGLAP STXBP3 RP11-36C20.1 STOM KCNE3 IHO1 KIN RP11-162P23.2 ANAPC16 CD79B
ZNF585A HERC3 SGCE TBCEL SNCAIP MORN3 IFIT2 H3C12 FRG1CP GDF11 CH507-236L23.2 CTD-2576F9.1 ZHX1 SYNJ2BP-COX16 MBTD1 ST6GAL2 OAS1 EVI2B GLT8D2 PIGC PEX2 RHEBP1 DYNLT2B BMS1P7 EGFLAM
DHX40P1 CTC-575D19.1 CALHM5 NUDT2 RP11-104G3.2 PANK2 RP11-566K11.2 ING2 TMEM35B GNRHR2P1 SCRN3 RPL4P4 PEX6 CYP39A1 WASHC2EP KLRC3 ZSCAN12P1 MIA2 PRTFDC1 HADH CNNM2 SLC25A18 FGGY ERICH5 RP13-128O4.3

Down-regulated or lower (250):
TNXB, RBFOX3, TNFRSF18, NBPF12, CHURC1-FNTB, NCMAP, INSYN1, ABCC9, TH, P2RY2, AC009022.1, LINGO1, RP4-583P15.15, ESRP1, KCNK15, TAT, PISD, NPTX1, AIF1L, AC241585.1, PODXL, CHAD, TP73, UTS2B, RP11-307A17.2,
ADAMTS17, PRG4, CFD, LRRC2, AC006014.7, TMC8, TNNT1, ANO4, HMGB1P39, POU5F1, BHMT, CTD-3088G3.8, NKD1, AIRE, SBSN, DOT1L, CEACAM1, CKMT1A, L1CAM, AJAP1, BMS1P2, NPIPB11, TNNI3, LSR, DTX2P1,
ESAM, TRIM17, EIF2S2P3, C6orf15, IL11, RP11-347C12.1, HBA2, RP13-104F24.1, PACSIN1, LMOD3, ATP1A3, CRIP1, ATG9B, GRM2, B4GALNT3, LSMEM2, UPK3BL1, PLEKHG6, CHRNA3, SLC25A34, HMCN2, CELF5, OTOF, RP11-34P13.15, RP11-48B14.1,
GJB2, LAMC2, RNF212, TDRD9, RP11-762H8.2, FCRLB, SLC8B1, TNRC6C, PHYHIP, HSD11B2, GOLGA8S, PRRT4, COMP, CCDC148, RAP1GAP2, GRIN3B, SLC16A10, CGN, KLB, PGBD5, NFATC2, LTK, INF2, RPH3AL, NOVA2,
COX6B2, GUCA1B, COL17A1, GRTP1, AMZ1, SLFNL1, SOX8, OSGIN1, TMPRSS9, TRH, BTC, NUDT10, RP11-729L2.2, AP000275.65, NGEF, WNT7B, KCNJ12, AL513122.1, RP11-2C24.9, CYP3A5, SORL1, CPT1B, ZNF185, ONECUT3, FLT4,
ZDHHC11, NKX6-2, CHRD, ESYT3, ELFN1, FANK1, EFR3B, EEF1A2, RRAGD, AC069368.3, SCGB3A2, SCUBE1, STK32B, MAPK15, IGSF9, KIAA1671, SPIB, SHISAL1, BPI, APCDD1L, PPFIBP2, NFATC1, MLXIPL, ARHGAP39, DMTN,
ANKRD2, ICOSLG, CTC-360G5.8, BMS1P16, RP11-1280N14.3, FERMT3, GRB7, FBXL16, RP11-449H3.3, SLC9A3, PSAPL1, ARC, FAM174B, SLCO4A1, TBC1D29P, ELF3, CAMSAP3, ATP2C2, GSDMA, ANO9, ITGAX, CAMK2B, DPY19L2P4, LRRC15, SRCIN1,
CKM, CYP2D7, CA6, RGL4, CNTFR, FA2H, TESMIN, NOS3, HSD17B2, PRSS3, NPHP3-ACAD11, IGSF3, LIME1, TM4SF19, ATP2A3, SPINT2, AC002985.3, TPPP, RP11-618P17.4, CEP170B, BMP8B, AC008522.1, ZSCAN22, PHOSPHO1, PTHLH,
ANKRD24, SLC6A8, SSPOP, DOC2B, CDH1, STKLD1, RP11-196G11.1, RP11-468E2.4, CEMP1, CRYBA2, MROH6, ERBB3, FGR, MAP3K15, PI16, WNT9A, EML1, KLF4, CTC-454I21.3, SMIM11B, ABLIM2, UNC5CL, PRRX2, BIK, KCNH2,
SPNS2, PTP4A3, SLIT1, RP11-178L8.4, MARVELD3, CACNA1I, MFSD2A, CST6, CHN2, NOTUM, PSTPIP1, WFDC1, CRB2, PIGR, PYURF, HHLA1, ADPRHL1, SLC6A6, CRMP1, SMIM24, FLT1, C5AR2, WNT11, FIBCD1, CH507-9B2.5

Gene set: Genomics Non-Nf2 Meningioma Development GSE156211 4
Study: GSE156211
